Gene list: Gefitinib_NCI-H1573
Species: Homo sapiens
Database: Harmonizome dataset Tahoe Therapeutics Tahoe 100M Perturbation Atlas
Description: Gefitinib perturbation in NCI-H1573 cell line (Tahoe Therapeutics)
Set type: drug perturbation
Association: gene-drug perturbation associations by differential expression of gene following drug perturbation
Measurement: gene expression by RNA-seq

Increased expression (100):
- ERO1A (endoplasmic reticulum oxidoreductase 1 alpha)
- TXNRD1 (thioredoxin reductase 1)
- NAMPT (nicotinamide phosphoribosyltransferase)
- LRP1B (LDL receptor related protein 1B)
- FAM13A (family with sequence similarity 13 member A)
- HSP90B1 (heat shock protein 90 beta family member 1)
- FHIP1A (FHF complex subunit HOOK interacting protein 1A)
- MYOF (myoferlin)
- DSCAM (DS cell adhesion molecule)
- SPAG9 (sperm associated antigen 9)
- LMO7 (LIM domain 7)
- GCLC (glutamate-cysteine ligase catalytic subunit)
- ARRDC3 (arrestin domain containing 3)
- RNF145 (ring finger protein 145)
- CYP24A1 (cytochrome P450 family 24 subfamily A member 1)
- HNRNPU (heterogeneous nuclear ribonucleoprotein U)
- OGA (O-GlcNAcase)
- PDE4D (phosphodiesterase 4D)
- FTH1 (ferritin heavy chain 1)
- BRWD3 (bromodomain and WD repeat domain containing 3)
- TPD52 (tumor protein D52)
- RICTOR (RPTOR independent companion of MTOR complex 2)
- NR3C1 (nuclear receptor subfamily 3 group C member 1)
- NCOA3 (nuclear receptor coactivator 3)
- SLC7A11 (solute carrier family 7 member 11)
- PM20D1 (peptidase M20 domain containing 1)
- GRAMD1B (GRAM domain containing 1B)
- MKI67 (marker of proliferation Ki-67)
- H1-0 (H1.0 linker histone)
- ASPH (aspartate beta-hydroxylase)
- UVRAG (UV radiation resistance associated)
- GNPDA1 (glucosamine-6-phosphate deaminase 1)
- RBPJ (recombination signal binding protein for immunoglobulin kappa J region)
- USP9X (ubiquitin specific peptidase 9 X-linked)
- TOP1 (DNA topoisomerase I)
- BRWD1 (bromodomain and WD repeat domain containing 1)
- HYOU1 (hypoxia up-regulated 1)
- DYRK1A (dual specificity tyrosine phosphorylation regulated kinase 1A)
- NCKAP1 (NCK associated protein 1)
- PPP6R3 (protein phosphatase 6 regulatory subunit 3)
- CES1 (carboxylesterase 1)
- KDM3A (lysine demethylase 3A)
- HELZ (helicase with zinc finger)
- DSPP (dentin sialophosphoprotein)
- MXI1 (MAX interactor 1, dimerization protein)
- NGLY1 (N-glycanase 1)
- ADAM17 (ADAM metallopeptidase domain 17)
- CPEB2 (cytoplasmic polyadenylation element binding protein 2)
- SEMA3C (semaphorin 3C)
- YBX3 (Y-box binding protein 3)
- ARHGEF12 (Rho guanine nucleotide exchange factor 12)
- SUCO (SUN domain containing ossification factor)
- PDIA6 (protein disulfide isomerase family A member 6)
- HUWE1 (HECT, UBA and WWE domain containing E3 ubiquitin protein ligase 1)
- P4HA1 (prolyl 4-hydroxylase subunit alpha 1)
- PPP2R2A (protein phosphatase 2 regulatory subunit Balpha)
- GSK3B (glycogen synthase kinase 3 beta)
- PDE8A (phosphodiesterase 8A)
- NPTN (neuroplastin)
- PUM2 (pumilio RNA binding family member 2)
- UGDH (UDP-glucose 6-dehydrogenase)
- NUP58 (nucleoporin 58)
- KDM6A (lysine demethylase 6A)
- YTHDC1 (YTH N6-methyladenosine RNA binding protein C1)
- UBR5 (ubiquitin protein ligase E3 component n-recognin 5)
- ATOSA (atos homolog A)
- PJA2 (praja ring finger ubiquitin ligase 2)
- SLMAP (sarcolemma associated protein)
- HBP1 (HMG-box transcription factor 1)
- WDR45B (WD repeat domain 45B)
- FNDC3B (fibronectin type III domain containing 3B)
- ARID2 (AT-rich interaction domain 2)
- GIGYF2 (GRB10 interacting GYF protein 2)
- HSPA5 (heat shock protein family A (Hsp70) member 5)
- CCNL1 (cyclin L1)
- REL (REL proto-oncogene, NF-kB subunit)
- GBE1 (1,4-alpha-glucan branching enzyme 1)
- ZC3H11A (zinc finger CCCH-type containing 11A)
- CAMTA1 (calmodulin binding transcription activator 1)
- CDC73 (cell division cycle 73)
- JAK1 (Janus kinase 1)
- PHF21A (PHD finger protein 21A)
- SLC6A6 (solute carrier family 6 member 6)
- ATAD2B (ATPase family AAA domain containing 2B)
- PDK3 (pyruvate dehydrogenase kinase 3)
- ANO6 (anoctamin 6)
- MGAT5 (alpha-1,6-mannosylglycoprotein 6-beta-N-acetylglucosaminyltransferase)
- EMP1 (epithelial membrane protein 1)
- ELL2 (elongation factor for RNA polymerase II 2)
- TM9SF2 (transmembrane 9 superfamily member 2)
- BIRC2 (baculoviral IAP repeat containing 2)
- CAV1 (caveolin 1)
- PAPOLA (poly(A) polymerase alpha)
- YEATS2 (YEATS domain containing 2)
- RNF19A (ring finger protein 19A, RBR E3 ubiquitin protein ligase)
- EIF4G2 (eukaryotic translation initiation factor 4 gamma 2)
- RNF24 (ring finger protein 24)
- KMT2C (lysine methyltransferase 2C)
- RSRC2 (arginine and serine rich coiled-coil 2)
- LIMCH1 (LIM and calponin homology domains 1)

Decreased expression (100):
- GAPDH (glyceraldehyde-3-phosphate dehydrogenase)
- TMSB10 (thymosin beta 10)
- EGFR (epidermal growth factor receptor)
- MT2A (metallothionein 2A)
- MCL1 (MCL1 apoptosis regulator, BCL2 family member)
- ACTG1 (actin gamma 1)
- NDRG1 (N-myc downstream regulated 1)
- PITPNC1 (phosphatidylinositol transfer protein cytoplasmic 1)
- TPT1 (tumor protein, translationally-controlled 1)
- EGR1 (early growth response 1)
- RPL35A (ribosomal protein L35a)
- S100A10 (S100 calcium binding protein A10)
- THSD4 (thrombospondin type 1 domain containing 4)
- LAMC2 (laminin subunit gamma 2)
- CALM1 (calmodulin 1)
- RPS25 (ribosomal protein S25)
- SLC25A37 (solute carrier family 25 member 37)
- STC1 (stanniocalcin 1)
- CEACAM6 (CEA cell adhesion molecule 6)
- PTMA (prothymosin alpha)
- PHLDA1 (pleckstrin homology like domain family A member 1)
- PKM (pyruvate kinase M1/2)
- RPL31 (ribosomal protein L31)
- INTS6 (integrator complex subunit 6)
- KCNMA1 (potassium calcium-activated channel subfamily M alpha 1)
- CEACAM5 (CEA cell adhesion molecule 5)
- RPS24 (ribosomal protein S24)
- PTPRM (protein tyrosine phosphatase receptor type M)
- RPL37A (ribosomal protein L37a)
- RPS8 (ribosomal protein S8)
- CST3 (cystatin C)
- ANKRD12 (ankyrin repeat domain 12)
- CDCP1 (CUB domain containing protein 1)
- SHANK2 (SH3 and multiple ankyrin repeat domains 2)
- RPS23 (ribosomal protein S23)
- RPS6 (ribosomal protein S6)
- HLA-B (major histocompatibility complex, class I, B)
- RPS29 (ribosomal protein S29)
- LOC112694756 (uncharaterized LOC112694756)
- FTL (ferritin light chain)
- HERC4 (HECT and RLD domain containing E3 ubiquitin protein ligase 4)
- NABP1 (nucleic acid binding protein 1)
- RPL11 (ribosomal protein L11)
- SERPINB1 (serpin family B member 1)
- RPLP1 (ribosomal protein lateral stalk subunit P1)
- EIF1 (eukaryotic translation initiation factor 1)
- HMGA1 (high mobility group AT-hook 1)
- IFI6 (interferon alpha inducible protein 6)
- PATJ (PATJ crumbs cell polarity complex component)
- CEMIP (cell migration inducing hyaluronidase 1)
- S100P (S100 calcium binding protein P)
- MYO1D (myosin ID)
- BTG1 (BTG anti-proliferation factor 1)
- RPL37 (ribosomal protein L37)
- GPRC5A (G protein-coupled receptor class C group 5 member A)
- WASF2 (WASP family member 2)
- RPL34 (ribosomal protein L34)
- YWHAB (tyrosine 3-monooxygenase/tryptophan 5-monooxygenase activation protein beta)
- POTEF (POTE ankyrin domain family member F)
- TPM4 (tropomyosin 4)
- RPS3 (ribosomal protein S3)
- CXCL8 (C-X-C motif chemokine ligand 8)
- AKAP13 (A-kinase anchoring protein 13)
- HSP90AA1 (heat shock protein 90 alpha family class A member 1)
- RPS27A (ribosomal protein S27a)
- MYO1E (myosin IE)
- RPS12 (ribosomal protein S12)
- RPS17 (ribosomal protein S17)
- AREG (amphiregulin)
- SAMD4A (sterile alpha motif domain containing 4A)
- CAPZA2 (capping actin protein of muscle Z-line subunit alpha 2)
- MYL12A (myosin light chain 12A)
- S100A11 (S100 calcium binding protein A11)
- BACE2 (beta-secretase 2)
- TANC2 (tetratricopeptide repeat, ankyrin repeat and coiled-coil containing 2)
- ATG7 (autophagy related 7)
- ZSWIM6 (zinc finger SWIM-type containing 6)
- FBXO11 (F-box protein 11)
- EIF2AK2 (eukaryotic translation initiation factor 2 alpha kinase 2)
- KRT18 (keratin 18)
- RPS13 (ribosomal protein S13)
- ITGB1 (integrin subunit beta 1)
- B2M (beta-2-microglobulin)
- MAGEA4 (MAGE family member A4)
- ARPC2 (actin related protein 2/3 complex subunit 2)
- RPS27 (ribosomal protein S27)
- SP100 (SP100 nuclear body protein)
- IER3 (immediate early response 3)
- PDLIM5 (PDZ and LIM domain 5)
- PHLDB2 (pleckstrin homology like domain family B member 2)
- RPLP2 (ribosomal protein lateral stalk subunit P2)
- GRB10 (growth factor receptor bound protein 10)
- CSTB (cystatin B)
- KRT7 (keratin 7)
- RPL30 (ribosomal protein L30)
- COX4I1 (cytochrome c oxidase subunit 4I1)
- RPS19 (ribosomal protein S19)
- LRRFIP1 (LRR binding FLII interacting protein 1)
- HLA-A (major histocompatibility complex, class I, A)
- ZKSCAN1 (zinc finger with KRAB and SCAN domains 1)
